Gene set: CPC006 HT29 6H-BRD-K15563106-177.6
Species: Homo sapiens
Database: Enrichr library LINCS L1000 Chem Pert
Set type: genes differentially expressed after treatment with a drug or compound
Resource: https://clue.io/

Up-regulated or higher (23):
- ABCA1 (ATP binding cassette subfamily A member 1)
- ADH5 (alcohol dehydrogenase 5 (class III), chi polypeptide)
- ALDH3A2 (aldehyde dehydrogenase 3 family member A2)
- APOE (apolipoprotein E)
- ASRGL1 (asparaginase and isoaspartyl peptidase 1)
- C2CD5 (C2 calcium dependent domain containing 5)
- CCND2 (cyclin D2)
- CDC40 (cell division cycle 40)
- CEP76 (centrosomal protein 76)
- CYSLTR2 (cysteinyl leukotriene receptor 2)
- EDA (ectodysplasin A)
- FZD1 (frizzled class receptor 1)
- GYS1 (glycogen synthase 1)
- H2BC4 (H2B clustered histone 4)
- LILRB3 (leukocyte immunoglobulin like receptor B3)
- MAP2K2 (mitogen-activated protein kinase kinase 2)
- NCR3 (natural cytotoxicity triggering receptor 3)
- ODR4 (odr-4 GPCR localization factor homolog)
- ST8SIA3 (ST8 alpha-N-acetyl-neuraminide alpha-2,8-sialyltransferase 3)
- TCERG1 (transcription elongation regulator 1)
- TCF12 (transcription factor 12)
- ZXDB (zinc finger X-linked duplicated B)
- ZXDC (ZXD family zinc finger C)

Down-regulated or lower (20):
- AP3S2 (adaptor related protein complex 3 subunit sigma 2)
- GPR161 (G protein-coupled receptor 161)
- ZMIZ1 (zinc finger MIZ-type containing 1)
- NOS3 (nitric oxide synthase 3)
- RPN1 (ribophorin I)
- DAXX (death domain associated protein)
- BECN1 (beclin 1)
- TIAM1 (TIAM Rac1 associated GEF 1)
- TUBB6 (tubulin beta 6 class V)
- HROB (homologous recombination factor with OB-fold)
- CXCR5 (C-X-C motif chemokine receptor 5)
- GPLD1 (glycosylphosphatidylinositol specific phospholipase D1)
- ACTR5 (actin related protein 5)
- OXCT1 (3-oxoacid CoA-transferase 1)
- CCHCR1 (coiled-coil alpha-helical rod protein 1)
- PCM1 (pericentriolar material 1)
- ITGB5 (integrin subunit beta 5)
- CD163 (CD163 molecule)
- CADM1 (cell adhesion molecule 1)
- CCL5 (C-C motif chemokine ligand 5)
